Gene list: CDK9_knockdown_104_GSE27869
Species: Homo sapiens
Database: Enrichr library Kinase Perturbations from GEO
Study: GSE27869
Set type: genes differentially expressed after knockdown, knockout, mutation or overexpression of the named gene
Resource: http://www.ncbi.nlm.nih.gov/geo/

Up-regulated or higher (300):
SYDE1, VPS26B, YAP1, TTC1, SERBP1, TRIM34, KRAS, NDUFS5, STX7, ATOSB, CEP68, GMDS, FAM193A, POLR2H, GABPB1, FARSB, ATRAID, LYSMD1, ZBTB1, MMP20, SNTG1, CRYGS, MTHFD1, DHRS4, DDX6,
DCUN1D5, RPS3A, EEF1B2, DECR2, RPS27, VPS25, AKAP17A, FERRY3, SCARF2, NAA38, RPS3, PDS5A, PAICS, MACIR, PGS1, NPC1, AAGAB, CPD, UBE2K, RPS14, AGTPBP1, WAS, RPS12, RAB13, MTA3,
DESI2, TSKU, GLRB, ALCAM, GTPBP4, ZNF512, MGA, BCAS2, SUN1, HIPK2, PSME1, NT5M, OSBPL2, PEX5, MANBAL, OPA3, ATP6V1E1, SH3BGR, RFC1, CDSN, HPGDS, ARFRP1, FHIP2A, GSTA4, CDC42,
RAB8A, DVL3, EIF3D, RPS11, GPR101, VRK3, DCTN6, ATP1A1, HPS1, PSMA5, BAG3, ATF6, ATOX1, TLK2, TIMP2, SAYSD1, KIAA1328, AGPS, AP1M1, GABRA6, MYNN, MCRIP1, RMDN1, LOC153684, KATNBL1,
PHC3, LAMP2, SLCO4A1, ATP5MC3, GNPAT, XCL1, SAMD14, MRPL10, TBCB, DNAJB12, CHCHD2, THUMPD3, ARFGAP2, TMEM161B, AK4, MED15, FUBP3, TRIP11, ARHGEF1, NFASC, CCR7, DUS1L, NOL4L, PRSS33, ARHGEF17,
CZIB, LRRC42, LRRC3B, EXD3, CRYZL1, CLPX, POLR3K, APH1A, PACSIN2, EIF4B, PECAM1, KREMEN2, MORF4L2, XRCC6, SCO2, NIT1, MYO19, DBT, ERH, CCT6A, FMNL2, DRG1, ARHGEF9, ELP3, ENG,
DDIT3, CST8, SYNCRIP, PRPF18, COX5A, AXIN2, BMF, RDH14, CCNE1, MAPK7, WDR59, KCTD5, RELN, HELLS, SSX2IP, RBAK, SIRAL1, PLP2, ESAM, STX2, FAHD1, DCAF10, SF3B1, MTX2, MBTPS2,
DAP3, GNPNAT1, FNDC11, GNAS, ARPC5L, ULK3, EDC3, ARL4A, FBXL6, ATP6V1F, IPO11, SSBP2, PITPNM2, LRRK1, PPM1F, PRSS22, TUT1, WDR89, C5orf24, NFS1, MEMO1, MAP3K2, ATF2, CPLX2, SRP72,
GIGYF2, RMND1, MCM3AP, ALOX12B, NPTXR, TOMM40, ZMPSTE24, IL19, ZNF343, FAM3D, BTRC, OTULIN, TTLL5, NDUFS3, RPL10A, PSMB1, DNAJC16, SRGAP2, RSL24D1, RMI1, SENP3, CIAPIN1, DTNA, SRSF3, SVIL,
SPEF2, ACAT1, RAPSN, RUFY1, EFEMP2, ALG5, DLG5, VAPA, RPS13, CPSF4, MEA1, TMA7, LYPLAL1, MAPK13, KCTD15, VASP, PPM1H, MYOM3, LPCAT4, CAPN6, PSMC5, AMDHD2, THSD4, STUB1, SLIRP,
FEM1B, FANCM, SPIRE1, SELENOW, SLC39A9, NPLOC4, RAI1, RWDD2B, SNAI1, PTRH2, TMEM51, RER1, PTOV1, FOXC2, SMARCE1, PRRC2C, SYPL1, TSFM, DHX30, NUDCD3, ILKAP, BYSL, ATP6V0B, DDX31, TTC19,
TUBGCP5, AEBP1, HSF2BP, AVEN, PRDM1, PDHA1, MICAL3, TMEM11, POLI, SPIN1, DCAF8, RAB11FIP1, PCSK1, VPS26A, RPL4, PRORP, COPZ1, PLS3, PPM1G, ZNF614, TNRC6C, SLC2A3, PRR15L, RBM15B, DLAT

Down-regulated or lower (300):
ADAMTS8, ADPGK, AGAP2, AGBL5, AGFG2, AIDA, ALDH9A1, ALKBH3, ANGPTL2, ANKRD16, ANKRD36B, ANXA2, AP5M1, APOC4, ARF1, ARL6IP1, ARL6IP5, ARMCX4, ARPIN, ARSJ, ASB9, ATF1, ATG4C, ATP7A, B3GALNT1,
BAZ2A, BECN1, BEX4, BMP10, BRI3, BROX, C1orf74, C5orf15, C7orf25, C9orf40, CABLES1, CALCOCO2, CAMTA2, CASP9, CCDC186, CCDC71L, CD276, CDCA8, CDH15, CDK9, CEP57, CGN, CHEK1, CIAO2A, CLCC1,
CNBP, COP1, COPS6, CSNK1A1, CSPP1, CTDSPL2, CTNNAL1, CTNND2, DAPK1, DBN1, DCAF12, DCP1A, DDX42, DDX43, DDX55, DEPDC1B, DHRS4-AS1, DNAJC5B, DTNBP1, DYNLT2B, EFCAB14, EFHD2, EIF2B4, EIF4G1, ELL3,
ELP4, EMD, EMP2, EPC2, ERV3-2, EXOC4, EXOC6B, FAM135A, FASTKD1, FBXO10, FBXO31, FGD5-AS1, FRMD5, FSHR, GBGT1, GFPT1, GFUS, GLUL, GNAI2, GNG12, GON7, GPHRB, GPR160, GPR173, GSPT1,
GSTM4, GTPBP8, HEBP1, HELZ, HERC1, HLA-DPA1, HMGN3, HNMT, HNRNPC, HOXA4, HOXB4, HSP90AA1, HSPA2, HVCN1, IFI27, IFRD1, IFT46, IL13RA1, IL17RA, IL22RA1, IMPA1, INTS12, ITGA2, JAM3, KATNB1,
KCNQ4, KDM5B, KIF14, KIF16B, KIN, KLHL28, KRT18, KRTCAP2, KSR1, LARP4, LGALS8, LINGO1, LMBRD1, LOC100294145, LPCAT2, LRRC28, LRRFIP2, MAP3K12, MED29, MFNG, MLNR, MOSPD1, MRPL13, MRPL45, MRPL9,
MRPS23, MTAP, MTCH2, MTERF1, MTFP1, MTHFR, MTRF1, MTUS1, MYO1C, NANS, NCR2, NDRG3, NDUFA7, NDUFS1, NDUFS8, NEDD4, NEDD9, NHLRC2, NNMT, NOTCH2, NSL1, NSMCE4A, OR7G3, PAQR8, PARVG,
PCNP, PDE9A, PDHB, PDLIM1, PDZD11, PELO, PGAP6, PHKG2, PI4K2A, PIGM, PIP4K2B, PISD, PLAT, PLEKHA7, PLPP6, PMM1, POU2F1, PPAT, PPIL3, PPP2R5B, PRC1, PRDM13, PRKX, PRR34, PRSS27,
PSMA1, PSMA4, PSORS1C2, PTEN, PURA, QDPR, RAB14, RAB3A, RAB6B, RDH13, RNF121, RNPS1, RPH3AL, RPIA, RPL11, RPL15, RPL32, RPL41, RRH, RSRC1, S100A2, SAMM50, SAR1A, SAXO6, SCFD1,
SCML1, SCRN3, SDF4, SEPHS2, SF3B6, SGPL1, SH3PXD2B, SHQ1, SLC22A5, SLC25A12, SLC25A16, SLC25A44, SLC25A51, SLC2A12, SLC4A1AP, SLC66A1, SLC68A1, SLK, SMUG1, SMURF2, SNRPD2, SORBS2, SOX7, SPP2, SRP19,
STEEP1, STIM1, SYP, TANK, TAX1BP1, TBCD, TBKBP1, TBR1, TCTN3, TEDC2, TENT4B, THAP11, TIMM50, TM4SF19, TMEM181, TMEM187, TMEM243, TMEM50B, TMEM8B, TMTC4, TONSL, TRAF5, TRMT6, TSC22D1, TSPAN11,
TSPAN3, TTPAL, TUBA8, TXNDC11, UAP1, UBTF, UCP2, UIMC1, UTP11, VPS41, WDR37, WNK1, WWTR1, XPR1, YAE1, YIPF4, ZDHHC16, ZEB1-AS1, ZNF548, ZNF586, ZNF606, ZNF639, ZNF768, ZSCAN26, ZXDB
